AXL.MERTK.MET.MST1R.TYRO3 LJP002 HS578T 24H:BRD-K40738845-001-01-9:0.08
Homo sapiens, KEA3, L1000FWD kinase drug targets library

Content: genes that change under drugs that target the kinase (L1000)

Genes (455):
ABAT, ABCC4, ABHD5, ACOX2, ACSM3, ACTR2, ADAMDEC1, ADGRG2, ADH5, ADNP, AGAP1, AGT, AHCY, AHSG, AK4, AKAP1, AKR1C1, AKR1C2, AKR1C3, ALB, ALDH3A2, ALDH7A1, ALDH9A1, ALDOB, AMFR,
ANOS1, ANXA4, APOH, APOM, AQP3, AQP9, AREG, ARHGAP32, ARHGDIB, ARHGEF12, ASNS, ASS1, ATP2B1, ATP6V0E2, AUTS2, B3GNT2, BAG3, BASP1, BEX1, BHLHE41, BIRC2, BMP2, BPHL, C1QB, C1R,
C2CD2, C5AR1, CA1, CAB39, CADM1, CALD1, CALHM2, CALR, CAPN6, CARMIL1, CASP2, CASP8, CAV1, CD163, CD24, CD34, CD36, CD58, CD74, CD9, CDC42, CDH1, CDH11, CDH6, CEACAM1,
CGRRF1, CHAC1, CHI3L1, CHMP6, CHP1, CHRDL1, CHST15, CKAP4, CLDN10, CLDN3, CLGN, CLIC3, CLIC4, CLIC5, CLU, CMAHP, CNOT2, COL14A1, COL3A1, COL5A1, COMP, CP, CREM, CRYAB, CTAG2,
CTBP1, CTDSP2, CTSC, CTSK, CTTN, CXCL12, CXCL8, DBI, DBT, DCUN1D4, DDAH1, DDB2, DDX10, DEPTOR, DHCR24, DHX9, DIO1, DLC1, DLX2, DLX5, DMTF1, DNAJB6, DNALI1, DPEP1, DPM3,
DPYSL3, DUSP10, DUSP3, DYNLT1, DYRK2, ECI1, ECM1, EEF1A2, EFHD1, EFNB2, EGFR, EIF2S3, EIF4G1, EIF5, ELOVL5, ENC1, EPHX1, EPN2, ERBB2, ERBB4, EVI2A, EXOSC10, EZR, F11R, F5,
FABP5, FADS2, FAM13A, FAM171A1, FASN, FBP1, FBXL12, FCN1, FHL1, FLRT2, FOXF1, FOXF2, FOXO3, FZD7, GABPB1, GABRP, GAL, GALC, GALNT2, GARRE1, GAS1, GATA6, GATM, GDF15, GEM,
GNAI1, GNAQ, GNLY, GPX3, GRK5, GTF2H2B, GULP1, GYG1, HACD3, HADHA, HBS1L, HERC6, HGD, HNMT, HNRNPH1, HNRNPL, HOXA10, HOXB7, HSD11B2, HSPA2, ID3, IFIH1, IFIT1, IGF1, IGF1R,
IGHM, IGKV4-1, IGL, IL17RB, IL1RN, IL32, IL6R, IL6ST, IL7R, INPP4B, IPO13, IQGAP1, ISG15, ITIH5, KLF10, KLF4, KLF5, KLK10, KLK5, KLK6, KLK8, KLRB1, KMO, KNG1, KRAS,
KRT19, KRT6A, LAMB3, LAMP1, LBH, LEF1, LIF, LPL, LTF, LXN, LYVE1, LYZ, MAB21L2, MAGEA1, MAGEA10, MAGEA12, MAGEA3, MAGEA6, MAGED1, MAN1A1, MAP7, MARCKS, MBNL2, MCFD2, MDK,
MED13, MEF2A, MEIS1, MEIS2, MET, METRN, MFAP5, MGAM, MGAT4B, MICB, MME, MMP11, MMP14, MMP3, MN1, MT1M, MXRA5, MYBL1, MYO6, NCALD, NDRG2, NEDD9, NEFH, NETO2, NFIB,
NKTR, NPY, NRCAM, NRIP1, NT5E, NUDT4, NUP50, NUTF2, NXN, OLFM1, OLFM4, OSBPL9, OXTR, PABPC4, PAH, PAK1, PARP12, PAWR, PAXIP1, PCCB, PCDH7, PDCD2, PDE10A, PDIA5, PDZD2,
PEA15, PEBP1, PEG3, PELI2, PENK, PERP, PFKP, PGK1, PIK3C2B, PIK3R1, PITPNC1, PKIA, PLAC8, PLAT, PLBD1, PLEKHA1, PLEKHB1, PLIN2, PLPP1, PLPP3, PLPPR1, POLG2, PON3, PPFIBP1, PPP3CA,
PRAME, PRKACB, PRKCB, PRKCH, PRR7, PRRC2C, PTGS1, PTK2, PTPRC, PTPRF, PTPRN2, PXMP4, RAB29, RAB40B, RAB8A, RAI2, RARRES1, RBMS1, RBPMS, RFX5, RGS1, RGS2, RGS5, RHOB, RNF19A,
RRS1, RUFY3, S100A12, SART3, SCAND1, SCD, SCG2, SCGB1D2, SDC2, SEC22B, SEC62, SEL1L3, SELENOP, SELL, SERPINA5, SERPINA6, SERPINB6, SERPINB9, SERPING1, SERPINI1, SFRP1, SIPA1L1, SIRT3, SLC15A2, SLC25A16,
SLC25A36, SLC25A46, SLC35E1, SLC39A14, SLC5A3, SLC5A6, SLC7A11, SLC7A7, SLIT2, SLPI, SMC3, SNAI2, SNCA, SORT1, SOX11, SPARCL1, SPEN, SRGN, SRSF6, STAB1, STC1, STOM, STT3A, SV2C, SYNCRIP,
TAC1, TACC1, TARS1, TBC1D16, TBC1D9B, TBPL1, TCFL5, TCTN1, TFAP2B, TGFBI, TGFBR2, TIMELESS, TM9SF3, TMPRSS3, TNC, TNFRSF11B, TNS1, TNS3, TOX3, TP53I3, TPSAB1, TPSB2, TRIB3, TRIM2, TRRAP,
TSC22D2, TSNAX, TSPAN5, TXNIP, TYMP, UBE2J1, UBE3C, UBR7, UGCG, UGT2B15, USO1, USP33, VCAN, VDAC1, VRK2, VSIG4, WT1, XK, XYLT1, YBX3, YWHAE, ZBED2, ZBTB18, ZBTB38, ZEB1,
ZIC1, ZNF304, ZNF331, ZNF512B, ZW10
